# CPC004 HA1E 24H-bibx 1382 dihydrochloride-10.0

Organism: Homo sapiens
Source: Enrichr library LINCS L1000 Chem Pert
Set type: genes differentially expressed after treatment with a drug or compound
Resource: https://clue.io/

Up-regulated or higher (96):
ABCE1, ABL1, ACSL1, ADAM11, AHR, ALDH1A3, ALDH9A1, ALDOA, ANAPC5, AOX1, AP3S2, APOC4, APOE, ARHGAP28, ASGR2, ATP11B, ATXN1, BATF, BAX, BLCAP, BRCA2, CA12, CACYBP, CAPN7, CASP6,
CBFA2T2, CCDC85B, CD40, CDK2, CDK4, CFAP45, CHRDL1, CLASP2, CLCN7, CLEC16A, CLEC1B, CLPX, COX7A2, CRISP3, CRK, CRY2, CRYGB, CRYGC, CTSE, CUL9, DGKD, DLGAP1, DLGAP4, DNAJC9, DSG2,
DTL, ELP4, EP400, FCAR, FOXM1, FRS2, FZD9, G3BP2, GABBR1, GMNN, GNB5, GPR12, GSTZ1, H2BC8, HBS1L, HSPA1L, HUS1, IFNGR1, IFT122, IL13RA1, KAZN, KIR3DL1, L1CAM, LBP, MSH6,
NAXD, NOTCH1, NPM1, NR4A3, NTRK3, OR10J1, PMAIP1, PPP2R5A, PRMT8, RABEPK, RFC5, RPL39L, SCCPDH, SMC1A, ST8SIA3, STK10, TALDO1, TAX1BP1, TCTA, TRIM13, UBL4A

Down-regulated or lower (82):
BTC, ADSS2, POLE2, CMKLR1, COCH, ZNF862, ISL1, XBP1, STAMBP, URI1, ARHGAP35, HDGFL3, WASHC3, SLC5A6, FADS3, GDI2, HABP4, ESS2, HMGCS1, ETV6, ADSL, DRD1, APBB2, CD7, BUB1,
AKT1, AP3D1, TKFC, HADHB, CCDC81, CORIN, EIF2S2, ZSCAN16, GFOD1, TSPAN3, CCHCR1, C1orf56, ALDH18A1, GAPDH, YJU2, NEU2, MCUR1, ABHD17A, BLZF1, KRT12, CCR1, REX1BD, EVA1B, CDKN2D, GATA4,
CCNC, CHEK1, HLA-DOB, FANCI, NOLC1, ADRB1, ADRB3, CADM1, CEP85, AASS, FLOT1, ZSCAN12, PNKP, STIMATE, EIF3M, FLJ42627, APC2, ALDH6A1, GADD45B, ACKR4, LOC220594, AGPAT1, ARHGDIA, DRAM1, ANXA11,
NIPSNAP1, ETV3, DDX6, GRN, CLDN7, ATF7IP, MIIP
